# MPST

Organism: Homo sapiens
Source: Harmonizome dataset CM4AI KOLF21J CRISPRi Gene Perturbation Atlas
Set type: gene perturbation
Association: gene-gene perturbation associations by differential expression of gene A following perturbation of gene B
Measurement: gene expression by RNA-seq

mercaptopyruvate sulfurtransferase. This protein encoded by this gene catalyzes the transfer of a sulfur ion from 3-mercaptopyruvate to cyanide or other thiol compounds. It may be involved in cysteine degradation and cyanide detoxification. There is confusion in literature between this protein (mercaptopyruvate sulfurtransferase, MPST), which appears to be cytoplasmic, and thiosulfate sulfurtransferase (rhodanese, TST, GeneID:7263), which is a mitochondrial protein. Deficiency in MPST activity has been implicated in a rare inheritable disorder known as mercaptolactate-cysteine disulfiduria (MCDU). Alternatively spliced transcript variants encoding same or different isoforms have been identified for this gene. [provided by RefSeq, Jul 2008] (NCBI Entrez Gene Database, 4357)

Increased expression (233):
SLC6A7, TM4SF20, CSTL1, FABP2, C19orf38, TPSD1, CACNG1, C1orf141, OR1L8, OR2AJ1, SPP2, SSTR1, SLC35G6, COLEC10, PPP3R2, OGDHL, SDR9C7, CABP4, NXPH3, UGT1A9, ZNF662, RAX, SLC35G5, RGPD3, MUC22,
LHX6, GPT, NR2F2, NR2F1, OR51A4, WFDC11, ABRA, TMEM52B, MAGEC3, LPA, BOLA2, EPHB3, TBATA, ACOT12, AVP, MYO1A, OR4D9, HMX3, MYL7, HIC1, HES2, SLC10A4, AOC1, PRR20G, ZG16,
SPI1, TMPRSS6, MIOX, TSPAN8, ZNF705D, GATA1, SPMIP1, DYNAP, GPR85, LTB4R2, AVPR1B, H4C15, H4C14, H2BW1, PPP1R2C, DIPK2B, PLAAT2, ALPG, NECTIN4, IRAG2, C3AR1, SAMD11, APOBEC1, FAM153A, ZNF98,
KBTBD13, SYCP2, HNF4A, ZNF853, GJA3, FAM90A26, DNM1L, LILRA5, LIPK, PCDHA3, MIP, TLR6, DNASE2B, LRIT3, ULBP2, GOLGA6L2, HPR, MAL, NXPE4, OAS2, PDE6A, RAB7B, GRK1, TIGIT, TRIM55,
AGXT2, CCL15, ISLR, ISL1, COL6A5, CLEC7A, FAM135B, LRRC15, PLEKHS1, SAMD5, LY96, CLEC9A, B4GALNT2, HUS1B, DRD5, ADGRA1, OTC, UBQLN3, CYSLTR1, CERKL, PCP2, KLHL41, EDN1, EDN2, ZNF703,
KAZALD1, CAMK2B, CCL27, FNDC9, HKDC1, PRSS33, TSPAN32, GOLGA8T, GLT6D1, CD8A, LY6G6C, MZB1, DMRTB1, DMRTC1, TMEM156, RAD9B, TTC36, PPP1R3G, PPP1R3A, PGM5, TAS2R42, GCSAML, CXorf58, GPR50, OTOP2,
DEFB119, CSF1R, ERVV-2, SERPINB3, CSF3R, ABCA13, TECRL, NUTM2D, NUTM2B, IL27, IL25, FUT6, GH1, MT1A, GPR179, RALYL, CDH6, NAP1L5, ANKRD9, RUMY4, PCDH12, ALKAL1, CALHM2, YIPF2, SLC16A11,
GPS1, SECISBP2, CLP1, TIPRL, MYBPC1, FBXO38, SFI1, ABCC2, PLPP2, ZNF721, MEIG1, KANSL2, YLPM1, ATG12, ADAM8, GRB7, METTL1, ELK3, C11orf65, CCSAP, ISY1, TAFA1, RAPGEF6, IGLON5, FADS3,
LRRK2, IGBP1, TRIM7, MED22, ZNF41, ENSA, CDK5RAP1, OAT, CREBRF, FUCA2, USP7, KPNA2, POMT2, RANGAP1, DOK5, FAM216A, DUXB, EVA1A, ARL5C, SPEF1, DEFB134, UNC93A, EBI3, ARHGEF15, GPSM2,
CIZ1, CHN1, DLGAP5, ZNF141, FIBCD1, GHDC, UNC13D, BPHL

Decreased expression (114):
GLIS1, SBK2, MSX1, C1QL2, ZMYND15, OR2B6, CCR9, BMX, ABCG8, ACKR3, C19orf84, EVPL, STAP1, TRIM77, KATNB1, SLC5A4, ST18, ABCD2, ATG4A, SYNM, PLB1, FOXN4, ASIC1, C20orf204, SYT3,
MYOCOS, DRD3, MYZAP, INHA, PRDM7, PLEK2, TCAP, AQP4, CHRNA6, COX8C, TMEM182, KCNJ13, SETD3, COL1A2, ADAM19, SMUG1, SLC13A5, DPM3, AIFM1, GNAO1, MPZL1, MPST, MPV17L2, TTYH3, CYP39A1,
HCRT, RUNDC3A, MTOR, PHAF1, MTNAP1, RTCA, DMC1, LRRC45, UBB, ANKRD10, CRK, TMEM9B, TAF4, STAB2, FXYD2, TRIM73, CDC6, RIC8A, SMIM14, TAFA4, PRR19, MLANA, CNTD1, PANO1, ARL15,
ZNF775, SKP1, EML3, KIF1C-AS1, MDGA1, DNAJC1, SLC37A3, PADI2, UNC5CL, PDCD10, TPRG1L, KCNK12, PPP2R2B, JDP2, SPATA17, ZNF254, KLF13, NHLH1, MPG, YME1L1, KLHL5, AP3M2, IDUA, PDGFRA, GRID2IP,
ALKBH6, ZBTB7C, TST, MICOS10, AMPD3, SGIP1, NEDD9, ARF3, ZC4H2, KIAA1143, MED28, SUGCT, ZNF506, KIAA0753
